Organism: Homo sapiens
Source: Harmonizome dataset Tahoe Therapeutics Tahoe 100M Perturbation Atlas
Set type: drug perturbation
Association: gene-drug perturbation associations by differential expression of gene following drug perturbation
Measurement: gene expression by RNA-seq

Increased expression (100):
HSP90AB1, MYH9, NAMPT, PABPC1, EEF1G, IGFN1, FN1, RPS12, RPS8, P4HB, SERPINE1, ZNF292, ENO1, RPL23, RPL26, RPS3, COL6A3, HMGA1, CALR, RPS6, ERO1A, TPM3, EEF2, MACF1, RPL5,
CANX, PRELID2, IGFBP3, SPTBN1, GOLGA4, COL5A1, NDRG1, RPLP2, HNRNPA1, EEF1A1, YBX1, RPL13A, ELL2, ZMIZ1, RPL37A, RPS2, POLR2A, BASP1, POTEF, ARRDC3, HNRNPA2B1, MXI1, PPP1R15A, SEPTIN9, RPL6,
RPL35, UBA6, FLNA, KCNMA1, HSP90B1, HNRNPU, EGLN1, TPM4, RPS19, CSDE1, P4HA1, SCD, NUCKS1, CEP250, RPS13, HLA-B, VEGFA, FOSL1, FLNB, PCBP2, MT2A, ANKRD11, CTNNB1, TGFBI, RPL12,
YEATS2, COL4A2, RPL7A, RPL36A, MYL6, TPD52, RPL19, RPL7, CDK19, UBE2O, ABCA1, AGAP1, YWHAE, CTSB, KDM5B, ZMYND8, WDR45B, SLC2A3, MSN, RAI1, APLP2, FHIP1A, GRIN2A, SFRP1, EIF3A

Decreased expression (100):
VCL, VIM, ZSWIM6, BICC1, KYNU, PNRC1, SOD2, HDAC9, IER3, PALLD, BTG1, RIGI, PLIN2, NABP1, SLC38A2, PHLDB2, DCBLD2, FTL, INTS6, EIF1, UGCG, ADM, ATP2B1, ZBTB38, PARP14,
SP100, CLIC4, ETS1, MAP1B, EDIL3, CD44, ENO2, PTPRK, CENPF, GNB1, OSMR, NR3C1, FBXL7, PMP22, PDLIM5, ERBIN, TMSB10, AKAP12, ARIH1, CPEB4, CXCL8, MAPK8, DLG1, TLE4, NEDD4L,
HLA-E, PLSCR1, GOLGB1, C6orf62, UBE2E2, HIVEP2, DIAPH2, RBMS3, GOPC, KIF4A, ANKRD1, NCOA7, RPLP1, TOP2A, SUPT3H, NTN4, EIF2AK2, SMAD2, SMURF2, PHLDA1, IFIT3, USP9X, REEP3, TFPI, KPNA4,
IFIH1, ALCAM, SENP6, LOC112694756, RND3, JMJD1C, MX2, ASPM, TOP1, EPAS1, SYNJ2, ZBTB20, TRIM55, PITPNB, IFIT2, ZNF644, MARCKS, HERC4, GLIS3, LOC102724023, PTP4A2, GPC6, ARID5B, FILIP1L, CLIP1

Set: Almonertinib (mesylate)_SNU-423
Almonertinib (mesylate) perturbation in SNU-423 cell line (Tahoe Therapeutics)
